Sorted Stem-Cell Cldn5-Gfp Gfp GSE142321 1
Homo sapiens, Enrichr library RNAseq Automatic GEO Signatures Human

Study: GSE142321
Set type: genes differentially expressed between conditions of a GEO RNA-seq study

Up-regulated or higher (250):
AARS2, ABCA13, ABCA3, ABCA4, ABCB6, ABCB8, ADAM15, ADAM23, ADPGK, ANGPT2, ANK2, APBA1, APLN, ARFGAP1, ARFGEF3, ARHGAP33, ARHGEF28, ARMCX4, ARVCF, ATOSB, BCAR1, BOK, BRD9, BRICD5, BTN2A1,
C2CD2L, C5, CALR, CAMK4, CARS1, CBLN2, CCDC200, CCDC9, CD93, CDH2, CDKN2A, CENPT, CEP164, CEP170B, CERKL, CKAP4, CLU, CNN2, CNTNAP1, CNTROB, COBLL1, CPXM2, CRACR2A, CRIM1, CTSS,
CXCL1, DBNL, DDB2, DDX39B, DDX56, DGKA, DHDDS, DHX38, DIP2C, DIPK2B, DKK3, DNAJB11, DOP1B, DPP3, DPP9, E4F1, ECE1, EDC4, EIF4G1, EMC1, EPHB2, ERCC2, EWSR1, FAM20C, FKBP11,
FLNA, FP325317.1, GBA2, GBF1, GCN1, GDI1, GFRA1, GLIPR2, GMPPB, GOLGA3, GPC4, GTPBP2, GYS1, HDAC9, HGS, HHIP, HOXA1, HOXB9, HOXD1, HSPA5, HTR1B, HYI, HYOU1, IFT172, IL1A,
IL32, IMPDH1, INPP5E, INTS11, IPO13, IRF3, ITGA4, ITGA5, ITGB3, IZUMO1, KCNQ3, KIF1C, KLC1, KLHL18, LAMB3, LAMC2, LAMP3, LCAT, LMAN2L, LMF2, LRCH4, LRRC45, LTB4R, MAMDC4, MAP1A,
MC1R, MCAM, MED24, MICAL1, MICALL2, MIIP, MLLT11, MMP10, MOGS, MPP4, MROH5, MTA2, MUM1, MYBBP1A, MYL9, MYO1D, NACAD, NAGA, NDOR1, NFATC2IP, NFE2L3, NOMO3, NOP9, NPLOC4, NUMBL,
PCDHB5, PCDHGA6, PCNX3, PCSK7, PDCD1LG2, PDE7B, PDLIM7, PGAP4, PHRF1, PIAS3, PIDD1, PIGO, PITRM1, PLK3, PLOD3, PLXNA2, PLXNB1, PODXL, POFUT2, POLG, POLH, POMT2, POU2F2, PPIL2, PPP1R10,
PROSER3, PRSS53, PTGES3L, PTPRF, PVR, PYCR1, RASSF1, RP11-793H13.10, RP3-403A15.5, RPN1, RPS6KL1, RSKR, SACK1G, SAP25, SCN3B, SCRIB, SCUBE1, SDK1, SERINC2, SERPINE2, SH2D3C, SKIC2, SLC12A4, SLC29A1, SLC2A6,
SLC35F1, SLC38A10, SLC39A7, SLC43A2, SLX4, SMG5, SMG6, SORBS2, SOX11, SP140L, SPTBN5, SRPX2, SULF2, SUN2, SUSD5, SYMPK, SYT1, TAGLN, TGFB1I1, TGM1, THBS1, THSD4, TINAGL1, TLN1, TMEM106A,
TMEM120B, TMEM178A, TMEM214, TNFRSF10B, TNFSF15, TOP3B, TP53, TPM1, TRIM36, TUBA1A, TUBB3, TXNDC5, TXNRD2, TYK2, ULBP2, UPP1, USP5, VCP, VTN, WDFY4, WDR55, WDR90, XXYLT1, XYLT2, ZNF335

Down-regulated or lower (250):
AACS, ABHD14B, ABRAXAS1, AC009133.22, ACP5, ADO, AK3, ALDH9A1, ANAPC16, ANGPT1, ANKRD13A, ANKRD46, AP1S2, ARHGEF6, ARRDC4, ASB13, ASH2L, ATPAF1, AUH, BAALC, BEX3, BIN1, BKGD, BRI3, BRINP1,
BST2, C1orf54, C21orf91, C22orf39, CALCOCO2, CALCRL, CAMLG, CCDC68, CCNY, CD302, CD36, CD68, CDKN1B, CEBPD, CHMP2A, CHP1, CHURC1, CLNS1A, CLPX, COX14, CRBN, CRTAP, CRYZL1, CXXC4, CYTH3,
DACH1, DENND6A, DHX40, DIPK1C, DIXDC1, DLL1, DMAC1, DPY19L4, DRAM2, DUSP22, DYM, EEIG1, EEIG2, EIF3E, EIF3F, EIF3FP3, EIF3H, EIF3L, EIF4B, ELF2, EPHB6, EPHX1, FAM117B, FKBP1A, FLI1,
FNIP2, FNTA, FOXA1, FOXC1, FUT8, FXR1, GATA6, GMFG, GNAI1, GSTA4, H3-3A, HACE1, HAPLN1, HEBP1, HIBADH, HIBCH, HOXA10, HOXA13, HPGD, HSD17B8, IDO1, IFT70B, IGBP1, INPP4B, IRAK3,
ITM2B, KDSR, KLHL23, LAGE3, LAPTM4B, LBH, LGR4, LPAR6, LRRC75A, LYVE1, MAN1A1, MAPK13, MBLAC2, MCUR1, MDFIC, METTL9, MIMS2, MLLT3, MMP24, MRC1, MRPL45, MRPS14, MSI2, MYCN, MYOZ3,
NDUFB5, NID1, NINJ2, NIPSNAP1, NKX2-3, NOA1, NOB1, NOP53, NPC2, NPY1R, NR3C1, NREP, NUDT7, P2RY1, PABPC1, PAIP2, PBX1, PELI2, PEX2, PHOSPHO2, PHYHD1, PIP4K2A, PLA2G4A, PLCXD1, PLEKHF2,
PLIN2, PMPCB, PMS2P4, POLR1D, POLR2M, PPARG, PPP1R3D, PRCP, PROS1, PSMG2, PTEN, PXK, QKI, QPRT, RAB4A, RALA, RASSF9, RBIS, RBM43, RCBTB1, RCBTB2, RDX, REPS2, RGS10, RMND1,
RMP64, RNF170, RPL15, RPL22, RPL27A, RPL28, RPL32P29, RPL37, RPL5, RPL9, RPS26, RPS27, RPS28, RPS4X, RTN2, RWDD2B, RYBP, SAMD13, SATB1, SCAMP5, SCG5, SDCBP, SDCCAG8, SH3KBP1, SIAE,
SIGLEC7, SLC25A6, SLC35D2, SLC44A4, SMIM3, SNAPIN, SNX3, SNX30, SPACA9, SPARCL1, SPATS2L, SPEF2, SPG21, SPSB1, SSTR1, SYF2, SYT11, TBC1D15, TBX2, TCEAL1, THAP8, TLE2, TM7SF2, TMBIM4, TMEM258,
TOP1MT, TPRKB, TPT1, TRIM23, TTC9, TXNDC16, TZMP1, UBL3, UQCRB, USP51, VAV3, VMA22, WARS2, ZBTB1, ZBTB34, ZCCHC3, ZDHHC4, ZFPM2, ZFYVE9, ZNF22, ZNF252P, ZNF260, ZNF277, ZNF322, ZNF503
